Organism: Homo sapiens
Source: Harmonizome dataset CMAP Signatures of Differentially Expressed Genes for Small Molecules
Set type: small molecule perturbation
Association: gene-small molecule associations by differential expression of gene following small molecule perturbation
Measurement: gene expression by microarray

Increased expression (99):
ADAP1, ALK, AQP3, ARHGAP26, ARSA, ASPHD1, BAK1, C1orf116, CAPN9, CD4, CD58, CD80, CDKN1C, CEP290, CMKLR2, COBL, COL3A1, CPM, CTIF, CWF19L1, CYP1B1, DBNDD1, DGCR5, EZH1, FCAR,
FDPS, FRMD8, FUS, FZD1, GAL3ST1, GNRH1, GPM6B, GREM1, GRK2, GUSBP3, HES2, HSD17B8, HSF1, ICAM2, IDH2, ING2, ITGAL, KCNAB2, KCNK12, KDM6B, KIR2DS4, KLHL22, KRIT1, KRT37, LIMCH1,
LINC03124, LOC390998, LZTS1, MST1L, NFX1, NIPAL2, NMUR1, NPY2R, OPA3, PBXIP1, PCDH11Y, PCDHB3, PF4, PHF20L1, PPP1R37, PPP4R4, PRF1, PRLH, PTK7, PTPN18, RPS6KB1, RUNX1, SGK2, SLC16A10, SLC17A7,
SLC7A8, SPATA2L, SSBP2, STON1, SULT2B1, SYT5, TAF1, TAPBP, TBXA2R, TMOD1, TNFRSF25, TNPO2, TP53I11, TRAPPC14, TRIM14, TSHR, TUBB1, UPK1B, VGF, VLDLR, VPS41, ZHX3, ZNF467, ZNF76

Decreased expression (98):
- A1CF (APOBEC1 complementation factor)
- ABCG2 (ATP binding cassette subfamily G member 2 (JR blood group))
- ABL2 (ABL proto-oncogene 2, non-receptor tyrosine kinase)
- ADTRP (androgen dependent TFPI regulating protein)
- ARHGEF38 (Rho guanine nucleotide exchange factor 38)
- ARMCX4 (armadillo repeat containing X-linked 4)
- ASAP1-IT1 (ASAP1 intronic transcript 1)
- ASH1L (ASH1 like histone lysine methyltransferase)
- BEND5 (BEN domain containing 5)
- C1RL (complement C1r subcomponent like)
- CASP5 (caspase 5)
- CASS4 (Cas scaffold protein family member 4)
- CIRSR (corepressor of RBPJ and splicing regulator)
- CISH (cytokine inducible SH2 containing protein)
- CRISP2 (cysteine rich secretory protein 2)
- CSF1R (colony stimulating factor 1 receptor)
- DNAI4 (dynein axonemal intermediate chain 4)
- DRC9 (dynein regulatory complex subunit 9)
- ELSPBP1 (epididymal sperm binding protein 1)
- FGF6 (fibroblast growth factor 6)
- FGG (fibrinogen gamma chain)
- FILIP1L (filamin A interacting protein 1 like)
- FLJ21369
- FLT4 (fms related receptor tyrosine kinase 4)
- FOXRED2 (FAD dependent oxidoreductase domain containing 2)
- FRMPD1 (FERM and PDZ domain containing 1)
- GADD45G (growth arrest and DNA damage inducible gamma)
- GPC3 (glypican 3)
- GRAMD1C (GRAM domain containing 1C)
- H2AC14 (H2A clustered histone 14)
- HAMP (hepcidin antimicrobial peptide)
- HOXA6 (homeobox A6)
- IFT140 (intraflagellar transport 140)
- IGLL3P (immunoglobulin lambda like polypeptide 3, pseudogene)
- IRAK4 (interleukin 1 receptor associated kinase 4)
- KDM7A (lysine demethylase 7A)
- KHDRBS2 (KH RNA binding domain containing, signal transduction associated 2)
- KMT5A (lysine methyltransferase 5A)
- KRT31 (keratin 31)
- KRT33A (keratin 33A)
- LIG4 (DNA ligase 4)
- LINC00597 (long independently transcribed non-coding RNA 597)
- LOC100127972
- MAFK (MAF bZIP transcription factor K)
- MAP3K7CL (MAP3K7 C-terminal like)
- MBTPS2 (membrane bound transcription factor peptidase, site 2)
- METTL16 (methyltransferase 16, RNA N6-adenosine)
- MGP (matrix Gla protein)
- MOB3B (MOB kinase activator 3B)
- MORC1 (MORC family CW-type zinc finger 1)
- MRPL41 (mitochondrial ribosomal protein L41)
- MYH7 (myosin heavy chain 7)
- NDUFAF5 (NADH:ubiquinone oxidoreductase complex assembly factor 5)
- NXPH4 (neurexophilin 4)
- OLFM4 (olfactomedin 4)
- OLFML2B (olfactomedin like 2B)
- OR1G1 (olfactory receptor family 1 subfamily G member 1)
- OR7E156P (olfactory receptor family 7 subfamily E member 156 pseudogene)
- PALM (paralemmin)
- PARM1 (prostate androgen-regulated mucin-like protein 1)
- PKD1L1-AS1 (PKD1L1 antisense RNA 1)
- PLA2G15 (phospholipase A2 group XV)
- PLAAT4 (phospholipase A and acyltransferase 4)
- PLCD1 (phospholipase C delta 1)
- PLCG2 (phospholipase C gamma 2)
- PLEKHB1 (pleckstrin homology domain containing B1)
- PRAF2 (PRA1 domain family member 2)
- PRB3 (proline rich protein BstNI subfamily 3)
- PRKAB2 (protein kinase AMP-activated non-catalytic subunit beta 2)
- PTTG2 (pituitary tumor-transforming 2)
- PWAR5 (Prader Willi/Angelman region RNA 5)
- RIMBP2 (RIMS binding protein 2)
- RNF126P1 (ring finger protein 126 pseudogene 1)
- RPL10L (ribosomal protein L10 like)
- RRAGB (Ras related GTP binding B)
- SAMD9 (sterile alpha motif domain containing 9)
- SCAI (suppressor of cancer cell invasion)
- SCG2 (secretogranin II)
- SCN1B (sodium voltage-gated channel beta subunit 1)
- SDC3 (syndecan 3)
- SLC22A1 (solute carrier family 22 member 1)
- SLC4A8 (solute carrier family 4 member 8)
- SLC5A2 (solute carrier family 5 member 2)
- SLC9A2 (solute carrier family 9 member A2)
- SMARCD3 (SWI/SNF related BAF chromatin remodeling complex subunit D3)
- TBC1D8B (TBC1 domain family member 8B)
- TCEAL2 (transcription elongation factor A like 2)
- TCF15 (transcription factor 15)
- TGFBI (transforming growth factor beta induced)
- TLR2 (toll like receptor 2)
- TXLNG (taxilin gamma)
- VASH1 (vasohibin 1)
- WFDC2 (WAP four-disulfide core domain 2)
- ZNF208 (zinc finger protein 208)
- ZNF254 (zinc finger protein 254)
- ZNF37BP (zinc finger protein 37B, pseudogene)
- ZNF510 (zinc finger protein 510)
- ZNF768 (zinc finger protein 768)

Gene list: felbinac-4639
